Set: Sequencing Rrm2 Knockdown C4-2 GSE117924 1
Species: Homo sapiens
Database: Enrichr library RNAseq Automatic GEO Signatures Human
Study: GSE117924
Set type: genes differentially expressed between conditions of a GEO RNA-seq study

Up-regulated or higher (250):
ABCF2, ACKR3, ADAMTS1, AGK, AHCTF1, AHSA1, AIMP2, AKT1S1, ALG3, APEX1, ASPH, ASS1, ATIC, ATL3, BARD1, BMP7, BMS1, BOP1, BRD3, C14orf119, C1QBP, C6orf120, CAMK2N1, CANX, CBL,
CBS, CCDC78, CCDC86, CCNB1, CCT3, CCT5, CCT6A, CDC123, CDC20, CENPF, CH17-264B6.4, CISD3, CKAP4, COLEC12, CPNE7, CSF1, CYFIP2, DARS2, DCAF6, DHX36, DHX9, DIO3, DKC1, DLAT, DOCK1,
DUSP4, EEF1A2, EHHADH, EIF2A, EIF3D, EIF4A1, EIF5A, ELOVL6, ENTR1, EPN2, FAM216A, FBL, FEM1A, FKBP1A, FKBP4, FN1, FNDC10, FUS, FZD6, GALC, GATA2, GPR107, GTF3A, GTF3C1, GTPBP6,
GULP1, HMBS, HMMR, HNRNPA1, HNRNPA2B1, HNRNPD, HNRNPM, HSP90AB1, HSP90B1, HSPA5, HSPD1, HSPE1, HYOU1, IARS1, IFT70A, IGF2BP3, IPO5, IRF5, ISOC2, ITPK1, JMJD4, JMJD8, KBTBD7, KIF20A, KLF13,
KLK2, KPNA2, LAMB1, LARS2, LBH, LDHB, LEO1, LFNG, LIPA, LMNB1, LMNB2, LRBA, LRP8, MAFB, MAK16, MANF, MAT2A, MCCC2, MCF2L, MEST, MGAT4B, MID1IP1, MRPL24, MRPL3, MYBBP1A,
MYC, NAP1L1, NCAM2, NCOR2, NDUFS4, NEK4, NETO1, NHSL3, NLE1, NLN, NME1, NOC2L, NOLC1, NOP14, NOP16, NOP56, NOVA1, NPM1, NPM3, NUBPL, NUCLEOLIN, OAF, PAFAH1B2, PAGE1, PARP1,
PCNA, PCNX4, PCSK6, PDIA4, PDIA6, PEX5, PFKM, PHB1, PHB2, PHF2, PHLDA1, PIM2, PLK1, PLPP6, PODXL, POLD2, POLR3H, PPAT, PPFIA2, PPIB, PPP1R10, PPP1R14B, PPP2R1A, PPP3CA, PRKAR2A,
PRKD1, PRMT1, PRMT5, PSMA3, PSMB7, PTBP1, PTMA, PTTG1, PYCR1, RAN, RAP1B, RBM3, RBMX, RCC1, RCC2, RP11-452N17.1, RPN2, RPS2P5, RPS6KA2, RRM2, RRP1B, RRP7A, RSL1D1, RSU1, RUVBL1,
SDAD1, SECTM1, SELENOF, SFPQ, SFXN2, SFXN4, SLBP, SLC10A7, SLC25A13, SLC38A1, SLC39A14, SLC7A5, SMIM7, SNAPC3, SND1, SORBS2, SQSTM1, SREBF1, SREBF2, SRM, SRSF2, SRSF3, SSBP1, SSRP1, ST3GAL1,
STK40, STRAP, SURF4, TANC1, THBS1, TIMM50, TKFC, TMEM184C, TOP2A, TP53, TRPM8, TTC29, TTC6, UBE2S, UHRF1, USP40, VARS1, WDR54, XPOT, ZBTB45, ZDHHC12, ZFP36L2, ZNF511, ZNF532, ZNF664

Down-regulated or lower (250):
ACSL3, ACYP1, ADAM7, AEN, AK3, ALDH3A2, ANKRD9, APOBEC3B, APOBEC3C, APOBEC3H, APOD, APOL2, APOL3, ARPC5, ARRDC3, ARRDC4, ASAH1, ASF1B, ATP6V1D, AZGP1, B2M, BAK1, BAX, BCAP29, BCL2L1,
BIRC3, BLNK, BP-21264C1.1, BTG2, C1orf21, CACFD1, CBX7, CCDC50, CCL20, CCL22, CCNG1, CD164, CDCA5, CDIP1, CDK2, CDKN1A, CDKN2D, CEL, CEP250, CES2, CHRNA2, CLGN, CLIC4, CLU, CMPK1,
CMTM6, COL4A6, CREBL2, CREG1, CROT, CSGALNACT1, CYTH1, DAPK3, DCUN1D1, DDB2, DGKA, DNAJB4, DNAJB9, DUSP1, EDN2, ELOVL5, ERFE, ERRFI1, FAM199X, FAM53C, FAM8A1, FANCD2, FAXDC2, FBXO22, FDXR,
FEM1C, FEN1, FOSL2, GABARAPL1, GADD45A, GBP1, GBP2, GLUL, GMFB, GNMT, GPNMB, GRAMD2B, GUSB, H2AC6, H2BC21, H2BC5, HADH, HECA, HES1, HGD, HILPDA, HIPK3, HTR3A, IDI1, IER5,
IFNGR1, IFRD1, IGF2, ISCU, ISG15, ITM2B, KRT80, LAMB3, LANCL1, LCN2, LCP1, LGALS3BP, LIF, LIMK2, LIPH, LMNA, MAF, MAP1LC3B, MAP2, MAP7D1, MAP9, MARCHF5, MBOAT2, MPZL3, MR1,
MSMO1, MTPN, MYBL2, MYBPC1, MYO1B, NAAA, NACC2, NAMPT, NBL1, NEURL1B, NPPC, NRBP2, ORM1, PCLAF, PCTP, PEA15, PERP, PHLDA3, PIDD1, PIP4K2C, PKMYT1, PLEKHB2, PLK3, PMAIP1, POLH,
PPM1D, PPP1CB, PPP1R15B, PPP2CB, PRAG1, PRKAB2, PRODH, PSKH1, QPRT, RAB14, RAB18, RAD51C, RALGDS, RASD1, RDH11, REEP3, RHOV, RIMS3, RIOK3, RNASEH2A, RNF11, RNF19A, RNF19B, RPS27L, RRM2B,
RTN4, SAMD8, SAR1B, SAT1, SAV1, SC5D, SCOC, SDC4, SDCBP, SELENOP, SERPINB5, SERTAD1, SESN1, SESN2, SFN, SGPP1, SH3BGRL, SHC1, SIPA1L2, SLC30A1, SLC35A3, SLC41A1, SLC9A1, SMIM14, SMS,
SNX18P3, STAT3, STEAP4, STK17B, STK38L, STOM, STX12, SUSD6, TAX1BP3, TBC1D13, TBC1D22B, TBC1D2B, TBC1D8, TCF19, TCIM, TENT5C, TM7SF3, TM9SF3, TMBIM1, TMEM14C, TMEM167B, TMEM263, TMEM41B, TNFAIP1, TNFAIP3,
TNFRSF1B, TNFRSF21, TNS4, TP53I3, TP53INP1, TRAFD1, TRANK1, TRAPPC14, TRIAP1, TSPAN13, TUFT1, TXNDC16, UBAP1, UBE2D1, VAMP8, VCX, VEGFA, WEE1, WSB1, ZBTB10, ZFP36L1, ZFYVE1, ZMAT3, ZNF680, ZNF812P
